Organism: Homo sapiens
Source: Harmonizome dataset CMAP Signatures of Differentially Expressed Genes for Small Molecules
Set type: small molecule perturbation
Association: gene-small molecule associations by differential expression of gene following small molecule perturbation
Measurement: gene expression by microarray

Increased expression (98):
ID4, SHISAL1, PON1, ORM1, EDNRA, JAM3, MST1, ISG20, PCSK6, CBX8, HP1BP3, PKD2L2, PEX16, NIPAL3, ZEB1, DNAJB12, ABCD4, SYNJ1, DPP4, ALOX12, ZBTB48, POU2F3, GSTM5, PLCB1, MBD3,
SLC16A5, LIMD1, ITGB4, BMP8A, ZNF134, GPER1, INPP4A, EPB41L4A, HEG1, CIB2, EPAS1, MUSK, PDLIM7, ITK, KCTD17, TOX4, TLE1, CAMK2G, COQ8B, TMOD1, MSI1, HDAC11, SATB2, ZNF318, NREP,
CD52, TAS2R10, ENTPD3, OVGP1, EFNA3, TRPM2, EFNB3, MTA1, KIF25, RARA, MX2, CCZ1, IL36G, ERAP1, TAOK2, FAM182B, RNF125, FFAR2, OPA3, MTRF1L, CACYBP, DNPH1, FUT3, BCKDHB, ERG,
AKAP7, GAS7, OVOL1, GYPB, LAMB4, TRIM2, DMC1, LMF2, RTN2, CNOT4, ADH6, CALD1, VIPR2, TRA, GSTCD, ARFGEF2, IAPP, TMT1A, SNAP25, RNF43, MUC5AC, NEUROD1, CYTH4

Decreased expression (98):
- A4GALT (alpha 1,4-galactosyltransferase (P1PK blood group))
- ALDH3B1 (aldehyde dehydrogenase 3 family member B1)
- ANKRD13C-DT (ANKRD13C divergent transcript)
- ANP32A-IT1 (ANP32A intronic transcript 1)
- ARID3B (AT-rich interaction domain 3B)
- ATP10D (ATPase phospholipid transporting 10D (putative))
- ATP8B2 (ATPase phospholipid transporting 8B2)
- B3GALT4 (beta-1,3-galactosyltransferase 4)
- BCL9 (BCL9 transcription coactivator)
- BMP15 (bone morphogenetic protein 15)
- C1orf105 (chromosome 1 open reading frame 105)
- C1QTNF3 (C1q and TNF related 3)
- C8ORF60
- CACNG1 (calcium voltage-gated channel auxiliary subunit gamma 1)
- CCDC69 (coiled-coil domain containing 69)
- CCNO (cyclin O)
- CD83 (CD83 molecule)
- CDON (cell adhesion associated, oncogene regulated)
- CENPQ (centromere protein Q)
- CEP85 (centrosomal protein 85)
- CGA (glycoprotein hormones, alpha polypeptide)
- CHST8 (carbohydrate sulfotransferase 8)
- CLUHP3 (CLUH pseudogene 3)
- DYRK3 (dual specificity tyrosine phosphorylation regulated kinase 3)
- DYSF (dysferlin)
- EDAR (ectodysplasin A receptor)
- ELOVL4 (ELOVL fatty acid elongase 4)
- EMSY (EMSY transcriptional repressor, BRCA2 interacting)
- F3 (coagulation factor III, tissue factor)
- FAM110B (family with sequence similarity 110 member B)
- FAM131A (family with sequence similarity 131 member A)
- FAM169A (family with sequence similarity 169 member A)
- FBXO31 (F-box protein 31)
- FBXO46 (F-box protein 46)
- FOXN2 (forkhead box N2)
- FRK (fyn related Src family tyrosine kinase)
- GNL3LP1 (G protein nucleolar 3 like pseudogene 1)
- HAMP (hepcidin antimicrobial peptide)
- HNRNPA3P1 (heterogeneous nuclear ribonucleoprotein A3 pseudogene 1)
- IFNGR2 (interferon gamma receptor 2)
- INPP5J (inositol polyphosphate-5-phosphatase J)
- JMJD4 (jumonji domain containing 4)
- KLHL25 (kelch like family member 25)
- KRT20 (keratin 20)
- LINC03124 (long independently transcribed non-coding RNA 3124)
- LMO2 (LIM domain only 2)
- LOC730101 (uncharacterized LOC730101)
- LTBP2 (latent transforming growth factor beta binding protein 2)
- MACF1 (microtubule actin crosslinking factor 1)
- MAN2C1 (mannosidase alpha class 2C member 1)
- MICALL2 (MICAL like 2)
- MTCL1 (microtubule crosslinking factor 1)
- MTERF4 (mitochondrial transcription termination factor 4)
- MTRF1 (mitochondrial translation release factor 1)
- MXD3 (MAX dimerization protein 3)
- NALF1 (NALCN channel auxiliary factor 1)
- NLRX1 (NLR family member X1)
- NR1H2 (nuclear receptor subfamily 1 group H member 2)
- NUS1P3 (NUS1 pseudogene 3)
- PDE6B (phosphodiesterase 6B)
- PLA2G4C (phospholipase A2 group IVC)
- PLD2 (phospholipase D2)
- PLD3 (phospholipase D family member 3)
- PPIP5K1 (diphosphoinositol pentakisphosphate kinase 1)
- PRAF2 (PRA1 domain family member 2)
- RANGRF (RAN guanine nucleotide release factor)
- RHBG (Rh family B glycoprotein)
- RNF126P1 (ring finger protein 126 pseudogene 1)
- SGCG (sarcoglycan gamma)
- SLC25A23 (solute carrier family 25 member 23)
- SLC26A6 (solute carrier family 26 member 6)
- SPAG4 (sperm associated antigen 4)
- SPINK5 (serine peptidase inhibitor Kazal type 5)
- STAG3L1 (STAG3 cohesin complex component like 1 (pseudogene))
- STAG3L4 (STAG3 cohesin complex component like 4 (pseudogene))
- STEAP1 (STEAP family member 1)
- SULT2B1 (sulfotransferase family 2B member 1)
- SUZ12P1 (SUZ12 pseudogene 1)
- SYBU (syntabulin)
- TAB1 (TGF-beta activated kinase 1 (MAP3K7) binding protein 1)
- TAF5L (TATA-box binding protein associated factor 5 like)
- TCTN1 (tectonic family member 1)
- TFF2 (trefoil factor 2)
- TMC5 (transmembrane channel like 5)
- TSPAN2 (tetraspanin 2)
- TTLL1 (TTL family tubulin polyglutamylase complex subunit L1)
- UBXN6 (UBX domain protein 6)
- UNC119 (unc-119 lipid binding chaperone)
- UPK3B (uroplakin 3B)
- USP19 (ubiquitin specific peptidase 19)
- WNT10B (Wnt family member 10B)
- ZC3H3 (zinc finger CCCH-type containing 3)
- ZMAT5 (zinc finger matrin-type 5)
- ZNF212 (zinc finger protein 212)
- ZNF442 (zinc finger protein 442)
- ZNF492 (zinc finger protein 492)
- ZNF573 (zinc finger protein 573)
- ZNF816 (zinc finger protein 816)

Gene list: articaine-6517
